Set: CPC002 PC3 24H-pd 160170-10.0
Species: Homo sapiens
Database: Enrichr library LINCS L1000 Chem Pert
Set type: genes differentially expressed after treatment with a drug or compound
Resource: https://clue.io/

Up-regulated or higher (25):
BNC2, CASKIN2, EP300, PSMG1, CAPRIN1, ITGB3, ATXN7L1, IPO7, APOF, MAP2K4, CD93, PMPCA, TLE6, CACNA1I, ATP9A, PTK2B, BCL11A, CCND2, ABCC3, CD81, GOLGB1, RETREG2, NR2F6, ANKRD12, CLN3

Down-regulated or lower (15):
NPR1 CDC20 GAPDH GTPBP8 SOS2 CPSF7 SLC5A6 ITSN1 CAD PPP1R7 PHC1 CCND1 KCND3 ITPR1 SKP1
